Organism: Homo sapiens
Source: Harmonizome dataset Tahoe Therapeutics Tahoe 100M Perturbation Atlas
Set type: drug perturbation
Association: gene-drug perturbation associations by differential expression of gene following drug perturbation
Measurement: gene expression by RNA-seq

Increased expression (100):
- MYH9 (myosin heavy chain 9)
- EXT1 (exostosin glycosyltransferase 1)
- ASPH (aspartate beta-hydroxylase)
- SMAD3 (SMAD family member 3)
- CD44 (CD44 molecule (IN blood group))
- GPC6 (glypican 6)
- FNDC3B (fibronectin type III domain containing 3B)
- RNF213 (ring finger protein 213)
- PLOD2 (procollagen-lysine,2-oxoglutarate 5-dioxygenase 2)
- SPTBN1 (spectrin beta, non-erythrocytic 1)
- GLIS3 (GLIS family zinc finger 3)
- SEPTIN9 (septin 9)
- NAV2 (neuron navigator 2)
- TFPI (tissue factor pathway inhibitor)
- TXNRD1 (thioredoxin reductase 1)
- IMMP2L (inner mitochondrial membrane peptidase subunit 2)
- PALM2AKAP2 (PALM2 and AKAP2 fusion)
- PPIA (peptidylprolyl isomerase A)
- KYNU (kynureninase)
- LOC112694756 (uncharaterized LOC112694756)
- APOL1 (apolipoprotein L1)
- DOCK5 (dedicator of cytokinesis 5)
- TRIO (trio Rho guanine nucleotide exchange factor)
- PBX1 (PBX homeobox 1)
- PLEC (plectin)
- NRIP1 (nuclear receptor interacting protein 1)
- NRP2 (neuropilin 2)
- HIVEP2 (HIVEP zinc finger 2)
- MSN (moesin)
- SHB (SH2 domain containing adaptor protein B)
- PDLIM5 (PDZ and LIM domain 5)
- FAT1 (FAT atypical cadherin 1)
- TNIP1 (TNFAIP3 interacting protein 1)
- FRMD4A (FERM domain containing 4A)
- VCL (vinculin)
- COL4A2 (collagen type IV alpha 2 chain)
- APP (amyloid beta precursor protein)
- CRIM1 (cysteine rich transmembrane BMP regulator 1)
- EGFR (epidermal growth factor receptor)
- SRGAP1 (SLIT-ROBO Rho GTPase activating protein 1)
- TSHZ2 (teashirt zinc finger homeobox 2)
- CA12 (carbonic anhydrase 12)
- OSMR (oncostatin M receptor)
- MX1 (MX dynamin like GTPase 1)
- VPS13B (vacuolar protein sorting 13 homolog B)
- HSP90AB1 (heat shock protein 90 alpha family class B member 1)
- RPL3 (ribosomal protein L3)
- SAMD4A (sterile alpha motif domain containing 4A)
- RRM2 (ribonucleotide reductase regulatory subunit M2)
- HPS3 (HPS3 biogenesis of lysosomal organelles complex 2 subunit 1)
- CMIP (c-Maf inducing protein)
- TOP2A (DNA topoisomerase II alpha)
- IGFN1 (immunoglobulin like and fibronectin type III domain containing 1)
- ASAP1 (ArfGAP with SH3 domain, ankyrin repeat and PH domain 1)
- JAK1 (Janus kinase 1)
- AFF1 (ALF transcription elongation factor 1)
- ADAR (adenosine deaminase RNA specific)
- DCBLD2 (discoidin, CUB and LCCL domain containing 2)
- PRKDC (protein kinase, DNA-activated, catalytic subunit)
- EXOC4 (exocyst complex component 4)
- ACTN4 (actinin alpha 4)
- LPP (LIM domain containing preferred translocation partner in lipoma)
- ZSWIM6 (zinc finger SWIM-type containing 6)
- HNRNPA2B1 (heterogeneous nuclear ribonucleoprotein A2/B1)
- ITGA3 (integrin subunit alpha 3)
- FLNB (filamin B)
- FLNA (filamin A)
- MYOF (myoferlin)
- TGM2 (transglutaminase 2)
- EEF2 (eukaryotic translation elongation factor 2)
- HDAC9 (histone deacetylase 9)
- RPS4X (ribosomal protein S4 X-linked)
- PDE4D (phosphodiesterase 4D)
- EIF4H (eukaryotic translation initiation factor 4H)
- NRP1 (neuropilin 1)
- SIPA1L3 (signal induced proliferation associated 1 like 3)
- IGF2BP3 (insulin like growth factor 2 mRNA binding protein 3)
- EFNA5 (ephrin A5)
- AHNAK (AHNAK nucleoprotein)
- MYO1E (myosin IE)
- SLC7A11 (solute carrier family 7 member 11)
- PTPRG (protein tyrosine phosphatase receptor type G)
- BPTF (bromodomain PHD finger transcription factor)
- INTS6 (integrator complex subunit 6)
- CTBP2 (C-terminal binding protein 2)
- CSNK1A1 (casein kinase 1 alpha 1)
- MRTFA (myocardin related transcription factor A)
- ABTB2 (ankyrin repeat and BTB domain containing 2)
- RUNX1 (RUNX family transcription factor 1)
- LOXL2 (lysyl oxidase like 2)
- C1S (complement C1s)
- NFIB (nuclear factor I B)
- ARRDC3 (arrestin domain containing 3)
- CUX1 (cut like homeobox 1)
- CENPF (centromere protein F)
- MPRIP (myosin phosphatase Rho interacting protein)
- MAP4K4 (mitogen-activated protein kinase kinase kinase kinase 4)
- DDX60L (DExD/H-box 60 like)
- PTPRJ (protein tyrosine phosphatase receptor type J)
- GFPT2 (glutamine--fructose-6-phosphate transaminase 2)

Decreased expression (100):
IGFBP3, VIM, HSPA5, HSP90B1, TMSB10, RPL35A, FTH1, CXCL8, FTL, NDRG1, RAB1A, CP, KPNB1, PLIN2, PTMA, RPS6, CADM1, LMAN1, SCD, HMGB1, AKR1B1, HSPB1, TAX1BP1, GOLGA4, CANX,
GDF15, SPARC, EPS8, MDM2, ZFP36L1, ANXA5, PRRC2C, TFPI2, KMT2E, RALA, SDCBP, POTEF, HMGA1, TMEM263, RPL34, TPM4, NOP58, USP3, INSIG1, GARS1, UBA6, YWHAZ, RND3, PDIA3, RAB2A,
PALS2, TFG, NFKBIZ, MRPS6, ACSL4, RAB7A, SCFD2, SEPTIN7, MARCHF6, PFN1, LAMB3, ERLEC1, HBP1, GGNBP2, RIPK2, RBM39, EIF1, S100A6, TRAM1, IFRD1, ATP13A3, MAP4K5, CNOT2, MATR3, UFM1,
RPS19, LTN1, DENND4C, RPLP1, PRRC1, FBXO32, SPAG9, RB1CC1, TPM1, ADM, DNAJC1, GNAS, FN1, PTBP3, MAP3K2, PDIA6, DNAJC2, MORF4L2, EPRS1, PPP1CB, TNFRSF10B, JMJD1C, WDR43, MTDH, SERPINE2

Gene list: Lidocaine (hydrochloride)_A498
Lidocaine (hydrochloride) perturbation in A498 cell line (Tahoe Therapeutics)
